Set: Igf2Bp1 Druggable E2F-Driven Mv3 GSE146803 1
Species: Homo sapiens
Database: Enrichr library RNAseq Automatic GEO Signatures Human
Study: GSE146803
Set type: genes differentially expressed between conditions of a GEO RNA-seq study

Up-regulated or higher (250):
AARS1, ABCB8, ADCK2, AHCTF1, AKAP12, AKIRIN1, ANP32E, ARHGAP11A, ARPP19, ATAD2, ATP6V1A, ATP6V1D, B4GALT1, BNIP2, BRI3BP, BUB1B, BZW1, BZW2, C19orf48P, C5orf15, C5orf24, CAMKK2, CANT1, CBX6, CCDC6,
CCDC88C, CD2AP, CDC25A, CDCA4, CDK1, CDK16, CDV3, CENPF, CENPO, CEP78, CHAF1A, CHD1, CIPC, CLSPN, CPSF2, CRIM1, CXCL5, DARS2, DCTN5, DDAH1, DDX11, DDX21, DEK, DKC1, DLAT,
DNAJA1, DNAJC11, DNAJC9, DNMT1, DPP7, DPYSL3, DTL, DTYMK, DUSP3, DVL1, E2F1, EDC3, ERCC6L, ERH, ERRFI1, EXTL3, FAM111A, FAM20B, FANCA, FANCI, FASTKD5, FBXO45, FEN1, FKBP4, FOXD1,
GALNT10, GINS1, GLS, GNG4, GPD2, H1-2, H1-3, H1-4, H1-5, H2AC11, H2AC13, H2AC17, H2AC20, H2AC7, H2AC8, H2AZ1, H2BC11, H2BC13, H2BC15, H2BC3, H2BC4, H2BC7, H2BC9, H3C10, H3C12,
H3C14, H3C15, H3C2, H3C3, H3C4, H3C7, H4C11, H4C14, H4C2, H4C3, H4C4, H4C6, HDLBP, HIPK1, HJURP, HNRNPF, HSPD1, IGF2BP1, INCENP, IPO5, ITGA4, ITPR3, ITPRID2, ITPRIPL2, KHSRP,
KIF11, KIF2C, KIF4A, KLF13, LAMTOR5, LBR, LRATD2, LRRC58, LRRC8A, MAD2L1, MAN2A1, MARCHF8, MCM2, MCM7, MET, MIA2, MIB1, MIOS, MME, MSTO1, MTHFD2, MYEOV, MYH9, NAV2, NCAPG,
NCAPG2, NCAPH, NCEH1, NCR3LG1, NEMP1, NES, NGRN, NIPA2, NOL6, NPM1, NUP155, NXPE3, OXCT1, PA2G4, PALM2AKAP2, PCBP1, PCGF5, PHACTR2, PKMYT1, PLAU, PNP, POLQ, POLR1G, POSTN, PPIF,
PPM1F, PRCC, PRELID3B, PRKCE, PRR11, PSAT1, RABEP1, RABGGTB, RBL1, RC3H2, RFC3, RFWD3, RND3, RNF182, RP1-34B20.21, RP11-343C2.11, RRM2, RUBCN, SACK1D, SCML1, SH3PXD2A, SHCBP1, SHMT2, SKA1, SLC19A1,
SLC25A32, SLC35D1, SLC39A14, SLC39A8, SLC6A15, SLC7A1, SLC7A11, SLC7A5, SLCO4A1, SMC2, SMIM13, SPAG5, SPCS3, SQSTM1, SRF, SRPK1, SRXN1, SSR3, STAT5B, STK10, STK17B, STK26, STX3, SYNJ2BP, TAGLN,
TFAM, TFRC, TMEM158, TMEM214, TMEM33, TMPO, TMTC3, TNFRSF10A, TRAM2, TRIP13, TRUB1, TXNRD1, UBASH3B, UBE3C, UHRF1, VMP1, VPS37B, WNK1, XPOT, YAP1, ZC3HAV1L, ZMYND11, ZNF460, ZNF664, ZWINT

Down-regulated or lower (250):
ABCA1, ABTB1, ADAM12, ADAM19, ADAMTS12, ADGRB2, AK5, ALPK2, ANK1, ANKRD33B, ANKRD46, APPBP2, ATL3, ATOH8, ATOSA, ATRX, ATXN1, AXL, BBS2, BMF, BMP1, BNC2, BNIP3L, BTBD2, CA9,
CACFD1, CACNB3, CALCOCO1, CAPN5, CAT, CCDC146, CCN4, CCNG2, CETN2, CFAP57, CFAP70, CHD6, CLCA2, CLEC11A, CLU, CMKLR1, COL17A1, COL1A1, COL5A1, COL8A1, CPA4, CREBRF, CROT, CTHRC1, CYTH2,
DAB2, DAGLB, DBP, DCC, DDIT4, DENND2B, DKK3, DNAAF11, DNAAF3, DNAH1, DNAH7, DNM1, DNMT3A, DOCK11, DOK4, DPF3, DRC9, DTNA, EFEMP2, EFNB1, EPS8L2, ERCC6, EVC, EVI5L, FAM234A,
FAM8A1, FBN1, FBXO32, FER1L4, FKBP9, FRMD6, G6PC3, GATD3, GLI4, GLT8D2, GPX1, GRIN2A, GSN, GTF2IRD2B, H6PD, HGSNAT, HLA-E, IDH1, IFT43, IFT70A, IGFBP6, IL1R1, IP6K2, IPMK, IQCK,
ITGA11, ITGB1, ITM2B, ITM2C, KCNB1, KDM4B, KDM5B, KIAA0319L, KIFC2, KLF9, KLHL36, KRT14, LAMA4, LAMC2, LAPTM4A, LEPR, LGALS3, LOXL1, LOXL2, LPIN3, LRP1, LRP1B, LTBP2, LZTFL1, MAMDC4,
MAP3K14, MAP3K2, MAPK10, MDK, MEGF8, MIB2, MIMS2, MKNK2, MORN1, MSMO1, MUC15, MXD4, MXRA7, NAALADL2, NABP1, NAT14, NEK11, NEK9, NIPSNAP1, NLGN2, NMNAT2, NPDC1, NPEPL1, NRBP2, NRSN2,
NUDT16L1, OBSL1, PAIP2, PARVA, PCBP4, PCOLCE, PDCD4, PDGFRA, PDGFRB, PEX10, PIK3R2, PIK3R3, PIP4K2B, PKD1L1, PLEKHA6, PLEKHG4, PLEKHG5, PLOD2, PLSCR4, PLXNB2, PNRC1, POLD4, PPP1R16A, PRICKLE2, PROB1,
PRRT2, PTPN13, RAB13, RAB30, RAB43, RALGPS2, RASA4, RCN1, RHBDD2, RHBDF1, RHOBTB3, RNF11, RNF130, RNF24, S100A3, SAMTOR, SCG2, SECTM1, SELENOW, SLC16A2, SLC37A2, SLC44A1, SLC50A1, SLFN5, SLIT2,
SMAD6, SMARCA1, SNED1, SPAG4, SPARC, SPEG, SPPL2B, SPTBN1, SSC5D, ST6GALNAC6, STAT3, STEAP3, STMP1, STON1, SYNC, SYTL2, TANC1, TCP11L2, TECPR2, TGFBI, TH, TMEM119, TMEM123, TMEM250, TMEM67,
TMEM80, TNS2, TNXB, TP53BP1, TP53INP1, TPM1, TRAPPC6B, TRIB2, TRNP1, TSPAN9, TSPYL2, TTC17, TUBA1A, UACA, UBXN11, UNC119B, WBP1, WDFY1, YPEL5, ZBTB1, ZCCHC24, ZNF251, ZNF76, ZNF772, ZSCAN31
